CPC006 PC3 24H-auranofin-10.0
Homo sapiens, Enrichr library LINCS L1000 Chem Pert

Set type: genes differentially expressed after treatment with a drug or compound
Resource: https://clue.io/

Up-regulated or higher (98):
- ABR (ABR activator of RhoGEF and GTPase)
- ADAMTS8 (ADAM metallopeptidase with thrombospondin type 1 motif 8)
- AFF1 (ALF transcription elongation factor 1)
- APOE (apolipoprotein E)
- ARHGAP26 (Rho GTPase activating protein 26)
- ATP6V0A1 (ATPase H+ transporting V0 subunit a1)
- BDKRB2 (bradykinin receptor B2)
- BRD3OS (BRD3 opposite strand)
- CALU (calumenin)
- CAPN10 (calpain 10)
- CCND2 (cyclin D2)
- CDK10 (cyclin dependent kinase 10)
- CHAC1 (ChaC glutathione specific gamma-glutamylcyclotransferase 1)
- CLCNKB (chloride voltage-gated channel Kb)
- DDX31 (DEAD-box helicase 31)
- DICER1 (dicer 1, ribonuclease III)
- DOCK6 (dedicator of cytokinesis 6)
- DTNA (dystrobrevin alpha)
- ECEL1 (endothelin converting enzyme like 1)
- EDA (ectodysplasin A)
- FAH (fumarylacetoacetate hydrolase)
- FGA (fibrinogen alpha chain)
- FGFR4 (fibroblast growth factor receptor 4)
- HAVCR1 (hepatitis A virus cellular receptor 1)
- HSP90B1 (heat shock protein 90 beta family member 1)
- HSPA1L (heat shock protein family A (Hsp70) member 1 like)
- HSPH1 (heat shock protein family H (Hsp110) member 1)
- HTR5A (5-hydroxytryptamine receptor 5A)
- HUNK (hormonally up-regulated Neu-associated kinase)
- HUS1 (HUS1 checkpoint clamp component)
- IBTK (inhibitor of Bruton tyrosine kinase)
- IDUA (alpha-L-iduronidase)
- IFT81 (intraflagellar transport 81)
- IGHM (immunoglobulin heavy constant mu)
- IGLV6-57 (immunoglobulin lambda variable 6-57)
- IL12A (interleukin 12A)
- IMPG1 (interphotoreceptor matrix proteoglycan 1)
- INTS9 (integrator complex subunit 9)
- IQCH (IQ motif containing H)
- IRF1 (interferon regulatory factor 1)
- ISYNA1 (inositol-3-phosphate synthase 1)
- ITGA2 (integrin subunit alpha 2)
- ITGA2B (integrin subunit alpha 2b)
- ITGB3 (integrin subunit beta 3)
- ITGB5 (integrin subunit beta 5)
- KCNA3 (potassium voltage-gated channel subfamily A member 3)
- KCNQ2 (potassium voltage-gated channel subfamily Q member 2)
- KLHL26 (kelch like family member 26)
- KRT5 (keratin 5)
- LAP3 (leucine aminopeptidase 3)
- LILRB3 (leukocyte immunoglobulin like receptor B3)
- LPGAT1 (lysophosphatidylglycerol acyltransferase 1)
- LRCH1 (leucine rich repeats and calponin homology domain containing 1)
- LRRC41 (leucine rich repeat containing 41)
- LUM (lumican)
- MAP4K5 (mitogen-activated protein kinase kinase kinase kinase 5)
- MAPRE3 (microtubule associated protein RP/EB family member 3)
- MARS1 (methionyl-tRNA synthetase 1)
- MEIS3P1 (Meis homeobox 3 pseudogene 1)
- NEU2 (neuraminidase 2)
- NOX4 (NADPH oxidase 4)
- NPM1 (nucleophosmin 1)
- NPM3 (nucleophosmin/nucleoplasmin 3)
- NR0B1 (nuclear receptor subfamily 0 group B member 1)
- NR0B2 (nuclear receptor subfamily 0 group B member 2)
- NRIP3 (nuclear receptor interacting protein 3)
- PAM16 (presequence translocase associated motor 16)
- PARD3 (par-3 family cell polarity regulator)
- PARM1 (prostate androgen-regulated mucin-like protein 1)
- PGAM1 (phosphoglycerate mutase 1)
- PID1 (phosphotyrosine interaction domain containing 1)
- PLCE1 (phospholipase C epsilon 1)
- PMEPA1 (prostate transmembrane protein, androgen induced 1)
- PNOC (prepronociceptin)
- POLR2I (RNA polymerase II subunit I)
- PPP1R9A (protein phosphatase 1 regulatory subunit 9A)
- PTK2B (protein tyrosine kinase 2 beta)
- PTMA (prothymosin alpha)
- PTPN21 (protein tyrosine phosphatase non-receptor type 21)
- PTPRJ (protein tyrosine phosphatase receptor type J)
- RBM42 (RNA binding motif protein 42)
- RPL7 (ribosomal protein L7)
- RTN3 (reticulon 3)
- SDC1 (syndecan 1)
- SULT1E1 (sulfotransferase family 1E member 1)
- TAF4 (TATA-box binding protein associated factor 4)
- TBC1D1 (TBC1 domain family member 1)
- TCF21 (transcription factor 21)
- TG (thyroglobulin)
- TGFB2 (transforming growth factor beta 2)
- TGM2 (transglutaminase 2)
- TRIM44 (TRIM family member 44)
- TRMT5 (tRNA methyltransferase 5)
- VAMP4 (vesicle associated membrane protein 4)
- WFDC8 (WAP four-disulfide core domain 8)
- WWC2 (WW and C2 domain containing 2)
- YME1L1 (YME1 like 1 ATPase)
- ZNF148 (zinc finger protein 148)

Down-regulated or lower (83):
CDK7 KNOP1 CLINT1 PGAP4 APOC4 CPNE3 ATXN7L1 CCDC40 CNTNAP1 BRCA2 DCP1A PIN1 DNPH1 TMCO1 CMA1 CA12 OXCT1 BHLHE40 APOOL CHIC2 ATF6 PDGFA CACNB1 CCL5 DDX3X
CGREF1 EAF2 SCRN1 MAP2K5 ASGR2 ABCD1 APOC2 PPP1R17 GRK3 CNOT6 CUL4B CEP83 CMPK1 CNOT4 CDH2 CHN2 DIAPH1 EPO KHDC4 TSPAN3 VAPB STAT5B CSTF1 COPB2 KDSR
CCDC33 C2 CPNE6 MAMLD1 CCL18 APC2 CSNK1D APEH GATA2 AMACR GALR3 HOOK1 GOLPH3L SATB1 JADE2 ADM GABRG2 DPY19L2P2 PRKACA ADGRE5 SUGCT CALM1 FXR1 PLXND1 ARID5B
LSR CRIPT CD33 FOS NRIP1 BDH2 CLDN18 DENR
